CPC013 PC3 6H-BRD-K48204702-10.0
Homo sapiens, Enrichr library LINCS L1000 Chem Pert

Set type: genes differentially expressed after treatment with a drug or compound
Resource: https://clue.io/

Up-regulated or higher (14):
- AAK1 (AP2 associated kinase 1)
- ATN1 (atrophin 1)
- ATP6V0C (ATPase H+ transporting V0 subunit c)
- CCND2 (cyclin D2)
- CMPK1 (cytidine/uridine monophosphate kinase 1)
- CPNE3 (copine 3)
- CRY2 (cryptochrome circadian regulator 2)
- DNTTIP2 (deoxynucleotidyltransferase terminal interacting protein 2)
- DYSF (dysferlin)
- IDUA (alpha-L-iduronidase)
- L1CAM (L1 cell adhesion molecule)
- MARCKS (myristoylated alanine rich protein kinase C substrate)
- PLXND1 (plexin D1)
- PSG3 (pregnancy specific beta-1-glycoprotein 3)

Down-regulated or lower (10):
ATXN7L1, CD84, COL11A2, FAM234B, FAS, HDGFL3, HPRT1, NR0B1, NR0B2, ZXDC
